Gene set: HHV-8_72Hour_18587055_GSE6489
Species: Homo sapiens
Database: Harmonizome dataset GEO Signatures of Differentially Expressed Genes for Viral Infections
Study: GSE6489
Link: http://www.ncbi.nlm.nih.gov/geo/query/acc.cgi?acc=GSE6489
Set type: virus perturbation
Association: gene-virus associations by differential expression of gene following viral infection
Measurement: gene expression by microarray

Increased expression (300):
MSX1, JAK3, PIEZO2, LMO2, BBS1, RASGRF2, LUZP1, PEA15, ST3GAL3, SLC46A3, GNG2, ELAPOR1, TRIM2, EXOC3L1, HELZ2, FAM43B, FAS, PCSK5, CPA5, APLN, MR1, TRIM69, RCAN2, TRIM14, PCDH12,
PARP10, FLT1, SYF2, ACTL8, TMEM145, USP18, GIMAP4, MT1G, SLC4A3, ADAMTS9, GAPDHS, ADAMTSL3, HTN3, LMBR1L, TP53TG1, MMP2, DICER1-AS1, NRP1, SYCE2, RNF7, CD180, HCN4, ZNF462, CASP1, DSE,
ZNF436, ZSWIM6, ALDH7A1, CD8B, L1CAM, PCDHGA9, ATF3, LRRIQ3, RIGI, HERC6, PLEKHH1, MAMDC2, CLP1, MRGPRX4, KANK1, LOC642980, GPC5, ITGB3, CYP2A7, NEDD9, HECW2, LRRC8B, DEPP1, HSD11B2, KRT72,
JAK1, FRMD8, PAEP, A2M, IRF7, RASGRP3, IFIT2, CFAP95, FAM85A, RHBDL1, RGS16, HLA-DRB1, PI4K2A, PPM1K, SVIL, IRF9, NRP2, SPINK6, MTSS1, MCAM, CDKN1A, SLC2A1, SPDEF, LAIR1, SPACA9,
LOC100505942, PDE2A, LOC100130078, PTPRM, CUZD1, HS3ST1, NKAPP1, NLN, ZSCAN18, TEX28, NAPA, TET3, ETV2, P4HA1, EPHX2, TEX47, NTM, OR10H3, EEF1G, PIERCE1, PDPN, WDR93, SYNGR2, NODAL, MARCHF4,
CAMK2B, GTF2F1, FAABTP, FUCA1, H2AC25, SAMHD1, LINC02915, TNFSF18, MTOR, CADM1, ZNF195, FHL2, MPC1, PLCB1, VKORC1, ANO1, METAP1D, RNF5, PIGA, LOC100422781, CCT8L2, SOAT2, MFSD6, LYVE1, BTN3A3,
FAM181A, AQP8, CD99, SLFN12, TLR3, LOC731424, CLIC2, ESAM, TTC33, GPC1, ZNF189, RNF186, CCNT1, MIMS2, VILL, SLC66A3, LRCH4, CD7, TCERG1L, BNC2, LINS1, LATS2, KIAA0509, UCHL1, CCDC40,
CCNE1, REC8, GAS5, NR5A2, LILRB4, PECAM1, DIPK2A, CROCCP2, RPAIN, BCAN, PLK5, IGKV1OR2-108, FAM89A, PCSK6, TRIM34, HLA-F, CDR2, PCNX2, NPY, ELOB, DYSF, MTUS1, MRPL15, KCNN2, FLRT1,
LOC388882, CA5BP1, CNIH4, CYP2A7P1, DNASE1L2, LOC728868, ABCG8, IL18BP, LOC147791, MT1M, HGSNAT, OAF, ANGPT2, AFF3, EPB41L4A-AS1, OSBPL9, ABCC10, CTSA, LINC00654, POLR3G, KCP, OTUD7A, ASMTL-AS1, LYRM1, IFIT3,
CYP26A1, WDR24, SLC6A17, LDHC, LOC286068, MTMR9LP, HDHD5-AS1, BEGAIN, OAS3, HDAC9, IL15, RFLNB, PPT1, FMOD, KLRG1, FGF22, TUBGCP6, THEMIS2, NUAK1, TENT5A, NID2, TOMM7, LRP10, RSAD2, ZG16B,
IRAK2, FOXO1, BOLA3, OAS2, MAP7D2, MYD88, TTTY12, TFEC, MAN1B1, ITPKB, GSN, ZNF497, LCN2, PCYT1A, CALML6, AIFM3, SULF2, DCUN1D3, ERICH1, TMIE, SLC9A9, BCL11A, LCNL1, ARHGAP25, PKIA,
SPRY1, TFB2M, FAM167B, H2BC12, UGT2B7, ZFYVE28, ENTPD5, MT1H, DSCR4, LOC100506882, SPN, ITGA9, CMPK2, LIMCH1, FRMD1, CNPY2, LOC285627, ANKIB1, NINJ1, GRN, EPSTI1, SOCS3, UNC5A, KNG1, CES5A

Decreased expression (300):
UCK1, DESI2, TACSTD2, CATSPER2, GRP, OVOS2P, COA3, AHCYL1, ARHGEF11, COL1A2, DHPS, LONRF1, CARHSP1, PLEKHA2, IER3, PWWP2A, ABCA4, ASMTL, SBF1, PLEKHG4, DPY19L1, UPF1, MGST1, DBN1, GALNT2,
CACHD1, PRC1, NR2F6, RBM14, YBEY, SLC2A12, DDX10, MYBL1, ALKBH5, SH3RF3-AS1, FOXC2, TBPL1, NDRG4, ZXDA, CHEK1, MEGF6, FOXN3, PDGFD, SMPD1, DIAPH1, PHLPP2, TMEM201, MOGS, TINAGL1, ARHGEF4,
NUDT6, EFEMP2, PARD3B, CDCA8, EFNA5, GINS1, PRR15, CENPB, PDLIM2, AMDHD2, ZNF684, FAM149A, KIAA0825, GOLGA6A, ATF4, SLC16A5, FBXO46, SLC7A1, SLC30A3, CCDC88A, PDGFC, ZRANB1, MFNG, MGAT1, ACADS,
CABLES1, PRMT2IP, LINC00205, PTPN2, CNOT3, FUT8, EMP2, TASOR, MACROH2A1, PKN1, RAB3B, MRPL14, TGFA, RBP1, MIPOL1, ULK2, SNRPB, MCM6, CCNA1, EPB41L5, PAPOLB, HS6ST1, RSRC2, C19orf81, TEK,
EIF4G1, PTPN21, CTDSPL, CEACAM1, DEPDC1, LMO7, TFDP1, KRTAP5-2, NFRKB, C12orf57, VAMP2, TNFRSF1B, CLEC3B, BRD7, KDM2B, ZWINT, WTIP, EHD2, ARHGEF37, TAGLN, CRYAA, MCM4, HHIP-AS1, NACC2, TDRD3,
CLU, TEX30, COMT, SLC35B3, SLC35A4, RRM2, SETD1A, MALT1, RECQL4, PLEKHJ1, SMAD7, ABCC1, RP9P, LGALS8, PALM, HPSE, HERC1, BRD3, KPNA6, EIF4E3, SIK2, PPARG, NEBL, OIP5, SLC2A6,
RNF216, CTNNAL1, PDE5A, BAMBI, ABI2, SAT2, ITPR2, CCL18, GALK1, TNFAIP2, TUBG1, SPTBN1, CCT3, RND3, MLLT3, TNFRSF12A, BIVM, NOS3, NGEF, ARF2P, NIPAL2, CELSR1, MKNK2, SLC40A1, SCARA3,
SFT2D1, CAPN1, RBPMS, CDKN1C, RAB8B, BICD1, GPR107, FGFRL1, YWHAH, SIPA1L3, SGPL1, METRNL, HIVEP3, SLC16A3, CSRP2, MRAP, TMEM132A, GLO1, CDK2, TIMM22, CXXC5, PLLP, DOCK1, CHD4, TRIM44,
CHAF1A, ADCY2, PARVA, CPSF6, ERO1A, FGD6, GNA14, NBL1, FANCM, CBX6, H1-0, KRT8, TMEM187, PIK3IP1, LRRC17, HIF3A, FNBP1, MYL9, ZBTB7A, TPI1, LRIG1, RAB42, ZHX3, FBXO5, MBD3,
HADHA, KIF18A, NFYA, A4GNT, KCNS2, GJA4, SF1, PLPP2, EZH2, TES, NF2, DDIT4L, SLC38A7, MFAP2, RNASE4, SLC7A2, HHIPL1, PKP4, APOB, OR13C4, NFATC2, DIAPH3, WRAP73, ATP23, MMD,
SEPHS1, BOK, ZNF672, FLJ31715, SUGT1P3, RARA, CH25H, TMED1, RAD23A, SMAD9, H2AX, KLK6, MSI2, ARHGEF12, TOMM22, BCL2L11, TNIP2, MAN1A2, CNPY1, HNRNPR, GDF9, EEF1A2, GMEB2, EPB41L1, ARID1A,
MGAT4B, CRNKL1, LTBP4, NDUFS1, FANCD2, SDC2, HLA-DPA1, NXN, PHF23, ZNF48, CENPE, COMMD4, FYB2, LYPD6, BNC1, KNL1, RRAS2, ABCC3, RHOB, NFATC1, CEBPB, TRAIP, PATZ1, STIL, FHL1
